Gene set: Dorzolamide (hydrochloride)_J82
Species: Homo sapiens
Database: Harmonizome dataset Tahoe Therapeutics Tahoe 100M Perturbation Atlas
Description: Dorzolamide (hydrochloride) perturbation in J82 cell line (Tahoe Therapeutics)
Set type: drug perturbation
Association: gene-drug perturbation associations by differential expression of gene following drug perturbation
Measurement: gene expression by RNA-seq

Increased expression (100):
- FTL (ferritin light chain)
- MT2A (metallothionein 2A)
- HLA-B (major histocompatibility complex, class I, B)
- GAPDH (glyceraldehyde-3-phosphate dehydrogenase)
- HSP90AA1 (heat shock protein 90 alpha family class A member 1)
- B2M (beta-2-microglobulin)
- HLA-A (major histocompatibility complex, class I, A)
- HSP90AB1 (heat shock protein 90 alpha family class B member 1)
- RPS6 (ribosomal protein S6)
- ENO1 (enolase 1)
- RPL35A (ribosomal protein L35a)
- HSPD1 (heat shock protein family D (Hsp60) member 1)
- RPLP2 (ribosomal protein lateral stalk subunit P2)
- NPM1 (nucleophosmin 1)
- RPL4 (ribosomal protein L4)
- SET (SET nuclear proto-oncogene)
- EIF1 (eukaryotic translation initiation factor 1)
- HNRNPA2B1 (heterogeneous nuclear ribonucleoprotein A2/B1)
- RPS8 (ribosomal protein S8)
- RPL35 (ribosomal protein L35)
- RPL12 (ribosomal protein L12)
- BASP1 (brain abundant membrane attached signal protein 1)
- HMGB1 (high mobility group box 1)
- RPL23 (ribosomal protein L23)
- IFI6 (interferon alpha inducible protein 6)
- DCBLD2 (discoidin, CUB and LCCL domain containing 2)
- TPT1 (tumor protein, translationally-controlled 1)
- HSPA5 (heat shock protein family A (Hsp70) member 5)
- CALR (calreticulin)
- RPLP1 (ribosomal protein lateral stalk subunit P1)
- NQO1 (NAD(P)H quinone dehydrogenase 1)
- TMSB4X (thymosin beta 4 X-linked)
- HMGB2 (high mobility group box 2)
- STAT1 (signal transducer and activator of transcription 1)
- RPL26 (ribosomal protein L26)
- RPS19 (ribosomal protein S19)
- NUCKS1 (nuclear casein kinase and cyclin dependent kinase substrate 1)
- MYH9 (myosin heavy chain 9)
- RPS2 (ribosomal protein S2)
- RBM39 (RNA binding motif protein 39)
- RPL5 (ribosomal protein L5)
- PRRC2C (proline rich coiled-coil 2C)
- PTMA (prothymosin alpha)
- HMGN2 (high mobility group nucleosomal binding domain 2)
- RPL37 (ribosomal protein L37)
- RPL17-C18orf32 (RPL17-C18orf32 readthrough)
- RBM25 (RNA binding motif protein 25)
- AHNAK (AHNAK nucleoprotein)
- RPL11 (ribosomal protein L11)
- KRT7 (keratin 7)
- TMSB10 (thymosin beta 10)
- PSMA7 (proteasome 20S subunit alpha 7)
- ACTG1 (actin gamma 1)
- PARP14 (poly(ADP-ribose) polymerase family member 14)
- IFITM3 (interferon induced transmembrane protein 3)
- LOC112694756 (uncharaterized LOC112694756)
- KRT8 (keratin 8)
- CCND1 (cyclin D1)
- RACK1 (receptor for activated C kinase 1)
- SQSTM1 (sequestosome 1)
- ASPH (aspartate beta-hydroxylase)
- RPL34 (ribosomal protein L34)
- PLSCR1 (phospholipid scramblase 1)
- CALM2 (calmodulin 2)
- VCL (vinculin)
- KLF7 (KLF transcription factor 7)
- RPL19 (ribosomal protein L19)
- CSE1L (chromosome segregation 1 like)
- FUS (FUS DNA/RNA binding protein)
- TUBB4B (tubulin beta 4B class IVb)
- BZW1 (basic leucine zipper and W2 domains 1)
- RPS12 (ribosomal protein S12)
- CD44 (CD44 molecule (IN blood group))
- CAVIN1 (caveolae associated protein 1)
- KRT18 (keratin 18)
- MT1X (metallothionein 1X)
- ANP32B (acidic nuclear phosphoprotein 32 family member B)
- IFITM1 (interferon induced transmembrane protein 1)
- RPS21 (ribosomal protein S21)
- YBX3 (Y-box binding protein 3)
- RPS17 (ribosomal protein S17)
- IFI27 (interferon alpha inducible protein 27)
- WWOX (WW domain containing oxidoreductase)
- SENP5 (SUMO specific peptidase 5)
- H1-4 (H1.4 linker histone, cluster member)
- RPL30 (ribosomal protein L30)
- RPS3 (ribosomal protein S3)
- MKI67 (marker of proliferation Ki-67)
- ELL2 (elongation factor for RNA polymerase II 2)
- RPL7 (ribosomal protein L7)
- RPS23 (ribosomal protein S23)
- ZNFX1 (zinc finger NFX1-type containing 1)
- RPS16 (ribosomal protein S16)
- BHLHE40 (basic helix-loop-helix family member e40)
- RPLP0 (ribosomal protein lateral stalk subunit P0)
- RPL27A (ribosomal protein L27a)
- RPL14 (ribosomal protein L14)
- YBX1 (Y-box binding protein 1)
- ARF1 (ARF GTPase 1)
- PA2G4 (proliferation-associated 2G4)

Decreased expression (100):
NDRG1, SERPINE1, IGFBP3, FN1, NALF1, TRIO, GLIS3, DLG1, F3, ATP13A3, ABI3BP, SOD2, PHACTR1, CXCL8, RBMS3, ZCCHC7, ABCA1, MMP12, FNDC3B, P4HB, SLC12A8, AKAP12, GBE1, TGFB2, PLIN2,
RAI14, FLNB, SLIT2, CCBE1, VEGFC, PDIA3, UBA6, ADM, COL5A1, BCAT1, UGCG, AKT3, LOX, CANX, EXT1, SDK1, STARD13, COL5A2, VEGFA, PTBP3, RICTOR, NUP58, ZFP36L1, ARF4, WSB1,
MBNL1, CTSD, MAP4, PICALM, KIF13A, TNFAIP3, DIPK2A, P4HA1, PIAS2, CUL4B, SEC61A1, BMPER, SAMD12, ENO2, ZBTB20, COPB1, TAOK1, POTEF, PLCB4, HUWE1, EGFR, UBR5, RNF144B, UGGT2, ANXA1,
TMEM178B, SEMA5A, BIRC6, KDM2A, ITGA1, SBF2, SULF1, PGK1, COPA, TMEM165, TNIK, BTG1, MAP1LC3B, PTPRF, HERC4, LYPD6B, VPS13A, HILPDA, LIMCH1, PLOD2, ZEB2, AGTPBP1, PPFIA1, HPS3, NSD2
